# CPC013 VCAP 24H-BRD-K69852452-10.0

Organism: Homo sapiens
Source: Enrichr library LINCS L1000 Chem Pert
Set type: genes differentially expressed after treatment with a drug or compound
Resource: https://clue.io/

Up-regulated or higher (223):
AASS, ABCC2, ABI2, ACRV1, ACSBG1, ADAMTS8, ADCYAP1, ADH5, ADRA1A, AKAP8L, AKAP9, ALDH18A1, ALDOB, ALDOC, AMDHD2, AMT, ANKRD36BP2, AOAH, APBB2, APOE, APOH, APOL1, APOO, APOOL, ARHGAP33,
ARHGAP35, ARHGEF3, ARID1A, ARL4C, ARPP19, ARSD, ASB4, ASMTL, ATG14, ATG4B, ATP11A, ATP13A3, ATP1A1, ATXN3L, ATXN7L1, AURKA, BAZ2A, BBX, BCR, BDKRB2, BECN1, BMP1, BNC2, BRWD1, BSPRY,
BUB1, BZW2, C11orf71, C1R, C5, CA4, CALM3, CAPN10, CASP6, CCDC59, CCND2, CCR9, CD1C, CD24, CD3G, CD4, CD44, CD7, CD8B, CDC14A, CDC40, CDC42EP1, CDK13, CENPC, CEP135,
CEP85, CEP97, CFH, CHI3L1, CHMP1B, CHMP6, CHRM2, CLCA2, CLEC16A, CNNM3, COPZ2, CORO1A, CPNE6, CPSF7, CRB1, CYLD, DICER1, DLAT, DLGAP1, DLGAP4, DOCK9, DPF2, DPM2, DPYSL3, DPYSL4,
DSE, DSN1, DTL, DYNC1LI1, E2F3, EGFR, EIF4A1, EIF4E2, EML3, EN1, ENTPD6, EPB41L1, EPS8, FBXL6, FGA, FKBP1A, FN1, FNBP1, FOXC2, FOXF1, GABBR2, GHR, GHRHR, GLP2R, GNRHR,
GPAA1, GPR107, GPR22, GPR31, GPR37, GRN, GTSE1, GYS1, HDAC6, HDC, HEMK1, HEXA, HLF, HNF4G, HNRNPA0, HPRT1, HSP90B1, HSPH1, ICAM3, IFNA2, INVS, IPO9, IQGAP1, ITGA1, ITGA10,
ITGA2B, ITGA5, ITGA6, ITGB3, ITGB6, JAK3, JPT2, KANSL2, KAT7, KDM5B, KERA, KHDRBS3, KLHL21, LAP3, LINC00472, LOC100499177, MACF1, MAU2, MBNL1, MELK, MLNR, MYCBP, NABP1, NOP16, NOTCH1,
NPEPL1, NREP, OR10H2, OSGIN1, OTOF, P4HTM, PHGDH, PKLR, PKP3, PLS1, PLXNA1, PPP2R5D, PRCP, PRKCH, PRY, PSMA7, PTGDR, PTK2B, PTPRF, RAD50, RBFOX1, RBM15B, RBMS1, REG1CP, RNF34,
RPA3, RPL18, S100A6, SERPINA6, SH3BP5, SIRT3, SMARCC1, SMC1A, SNX3, SOX11, SPAG7, SPINK2, STK38, TAF1A, TMEM258, TMEM267, TNFRSF11B, TPI1, UBE3B, UBQLN2, WASHC3, ZC3H7B, ZNF586

Down-regulated or lower (103):
JTB, RGS10, ABCF1, CALCA, DAXX, L1CAM, INF2, MEIS3P1, EPS8L2, NCR3, KAT8, NUP210, FKBP4, JADE2, DACT1, SLC4A5, KCNJ13, PTPRB, CLU, IKBKE, ACOT7, NGRN, CENPS, NBR1, ELAVL1,
ENSA, CTTN, ABCE1, IRF5, GMFB, KCNK1, GPKOW, TEAD3, ATP2B3, SPTAN1, IFFO1, ETV6, FAM30A, MIA2, AMN, ALDH2, CYLC1, GYG2, FTSJ1, CRHR2, MAP2K2, OXCT1, AGPAT4, ING1, B4GALT4,
ATXN1, YBX3, CIB2, CASP3, YRDC, KARS1, MBD3, CXCL12, USP7, TGM5, BDH2, NR2E3, ITIH4, GINS2, NFKBIE, NOS2, CSGALNACT2, IPPK, KLHL27, DOCK2, PAFAH1B1, GBE1, ASB1, CEP68, SMC3,
KRT31, GPER1, IMPDH1, PTPRK, EYA2, CYCS, KCNJ14, FCER2, GMDS, ZNF83, POU3F2, IL17RC, PLCB3, CDY1, PRDM5, CYP2A7P1, PUM2, BNIP3, STAMBP, MTMR7, FOS, CTSD, APOA1, CYB5A, PLA2G2E,
CA3, FAM184A, CALM1
